Gene set: LJP005 MCF7 3H-TG-101348-0.37
Species: Homo sapiens
Database: Enrichr library LINCS L1000 Chem Pert
Set type: genes differentially expressed after treatment with a drug or compound
Resource: https://clue.io/

Up-regulated or higher (39):
- ACAA1 (acetyl-CoA acyltransferase 1)
- ADRB2 (adrenoceptor beta 2)
- BIRC2 (baculoviral IAP repeat containing 2)
- CCNE2 (cyclin E2)
- CEP350 (centrosomal protein 350)
- CHN1 (chimerin 1)
- CIAO3 (cytosolic iron-sulfur assembly component 3)
- COL11A1 (collagen type XI alpha 1 chain)
- DHRS2 (dehydrogenase/reductase 2)
- DUSP1 (dual specificity phosphatase 1)
- ECM1 (extracellular matrix protein 1)
- EGFR (epidermal growth factor receptor)
- FHL1 (four and a half LIM domains 1)
- FKBP14 (FKBP prolyl isomerase 14)
- GOLGA8A (golgin A8 family member A)
- GPATCH8 (G-patch domain containing 8)
- H2BC8 (H2B clustered histone 8)
- HEBP2 (heme binding protein 2)
- HERPUD1 (homocysteine inducible ER protein with ubiquitin like domain 1)
- ID1 (inhibitor of DNA binding 1)
- NR3C1 (nuclear receptor subfamily 3 group C member 1)
- PDLIM5 (PDZ and LIM domain 5)
- PLA2G2A (phospholipase A2 group IIA)
- PLOD2 (procollagen-lysine,2-oxoglutarate 5-dioxygenase 2)
- RHOB (ras homolog family member B)
- RHOBTB3 (Rho related BTB domain containing 3)
- RIOK3 (RIO kinase 3)
- S100A8 (S100 calcium binding protein A8)
- SATB1 (SATB homeobox 1)
- SERPINF1 (serpin family F member 1)
- SLC25A14 (solute carrier family 25 member 14)
- SLC38A1 (solute carrier family 38 member 1)
- TARBP1 (tRNA guanosine 2 -O-methyltransferase TARBP1)
- TBC1D9B (TBC1 domain family member 9B)
- TDO2 (tryptophan 2,3-dioxygenase)
- TIMP3 (TIMP metallopeptidase inhibitor 3)
- TXNIP (thioredoxin interacting protein)
- VNN1 (vanin 1)
- XIST (X inactive specific transcript)

Down-regulated or lower (59):
IFI27, CCNB2, SOX9, AKAP12, TSPAN8, ITM2A, FYN, CPA3, SERPINB9, SPRED2, TLR4, COL14A1, FKBP1B, PTPRN2, CDKN1C, PDE2A, LIMCH1, LGR5, TARP, POSTN, FGL2, RGS1, PEG10, CEACAM5, WFDC2,
RFX5, PTN, DDX3Y, ALOX5AP, MEGF9, CYP4B1, CCL4, CCND2, SRGN, AQP3, CALR, TM4SF1, KRT15, COL3A1, CEACAM1, SELENBP1, MYH11, LDOC1, GPD1L, CXCL14, SPP1, EPHA3, EGR3, DCLK1, CFB,
MYLK, CALML3, PDE4B, AGTR1, HLA-DQB1, PMP22, LAPTM4B, CEACAM6, SGCE
